Organism: Homo sapiens
Source: Enrichr library LINCS L1000 Chem Pert
Set type: genes differentially expressed after treatment with a drug or compound
Resource: https://clue.io/

Up-regulated or higher (74):
- ACSBG1 (acyl-CoA synthetase bubblegum family member 1)
- ADAMTS7 (ADAM metallopeptidase with thrombospondin type 1 motif 7)
- ADH5 (alcohol dehydrogenase 5 (class III), chi polypeptide)
- AP1M2 (adaptor related protein complex 1 subunit mu 2)
- AP2S1 (adaptor related protein complex 2 subunit sigma 1)
- APMAP (adipocyte plasma membrane associated protein)
- APOE (apolipoprotein E)
- AQP1 (aquaporin 1 (Colton blood group))
- ARHGAP35 (Rho GTPase activating protein 35)
- ARID5B (AT-rich interaction domain 5B)
- ATP1A1 (ATPase Na+/K+ transporting subunit alpha 1)
- B9D2 (B9 domain containing 2)
- BATF (basic leucine zipper ATF-like transcription factor)
- CARMIL1 (capping protein regulator and myosin 1 linker 1)
- CBR3 (carbonyl reductase 3)
- CCL25 (C-C motif chemokine ligand 25)
- CD207 (CD207 molecule)
- CD33 (CD33 molecule)
- CDC14A (cell division cycle 14A)
- CDV3 (CDV3 homolog)
- CEP104 (centrosomal protein 104)
- CIRBP (cold inducible RNA binding protein)
- CLDN7 (claudin 7)
- COPZ2 (coat protein complex I subunit zeta 2)
- DCTD (dCMP deaminase)
- DHX38 (DEAH-box helicase 38)
- DNAJC6 (DnaJ heat shock protein family (Hsp40) member C6)
- DPH5 (diphthamide biosynthesis 5)
- DSG2 (desmoglein 2)
- DSN1 (DSN1 component of MIS12 kinetochore complex)
- EMC7 (ER membrane protein complex subunit 7)
- EN1 (engrailed homeobox 1)
- EPB41L1 (erythrocyte membrane protein band 4.1 like 1)
- EPHA3 (EPH receptor A3)
- FAIM (Fas apoptotic inhibitory molecule)
- FBXL12 (F-box and leucine rich repeat protein 12)
- GAPDH (glyceraldehyde-3-phosphate dehydrogenase)
- GEMIN4 (gem nuclear organelle associated protein 4)
- GUCY1B1 (guanylate cyclase 1 soluble subunit beta 1)
- HIGD2A (HIG1 hypoxia inducible domain family member 2A)
- HNF4G (hepatocyte nuclear factor 4 gamma)
- HOMER2 (homer scaffold protein 2)
- HSPG2 (heparan sulfate proteoglycan 2)
- IL1R1 (interleukin 1 receptor type 1)
- ITGB5 (integrin subunit beta 5)
- KIF5C (kinesin family member 5C)
- LAP3 (leucine aminopeptidase 3)
- MAGI1 (membrane associated guanylate kinase, WW and PDZ domain containing 1)
- MPC2 (mitochondrial pyruvate carrier 2)
- MPP3 (MAGUK p55 scaffold protein 3)
- MVB12B (multivesicular body subunit 12B)
- NOTCH1 (notch receptor 1)
- NPAS2 (neuronal PAS domain protein 2)
- OGFRL1 (opioid growth factor receptor like 1)
- OR2B2 (olfactory receptor family 2 subfamily B member 2)
- PHKB (phosphorylase kinase regulatory subunit beta)
- PKP3 (plakophilin 3)
- PLK1 (polo like kinase 1)
- PPFIBP2 (PPFIB scaffold protein 2)
- PPIA (peptidylprolyl isomerase A)
- PPP2R5D (protein phosphatase 2 regulatory subunit B'delta)
- PRDM16 (PR/SET domain 16)
- PSME4 (proteasome activator subunit 4)
- PTGDR (prostaglandin D2 receptor)
- QKI (QKI, KH domain containing RNA binding)
- SORBS3 (sorbin and SH3 domain containing 3)
- SPACA9 (sperm acrosome associated 9)
- STAMBP (STAM binding protein)
- SYTL2 (synaptotagmin like 2)
- TAF6 (TATA-box binding protein associated factor 6)
- UBE2C (ubiquitin conjugating enzyme E2 C)
- UBQLN2 (ubiquilin 2)
- VIPAS39 (VPS33B interacting protein, apical-basolateral polarity regulator, spe-39 homolog)
- ZNF148 (zinc finger protein 148)

Down-regulated or lower (81):
- MAP2K2 (mitogen-activated protein kinase kinase 2)
- PRRC2C (proline rich coiled-coil 2C)
- AAGAB (alpha and gamma adaptin binding protein)
- DTNB (dystrobrevin beta)
- CFLAR (CASP8 and FADD like apoptosis regulator)
- PGAM1 (phosphoglycerate mutase 1)
- TLE1 (TLE family member 1, transcriptional corepressor)
- B4GALT1 (beta-1,4-galactosyltransferase 1)
- CHD3 (chromodomain helicase DNA binding protein 3)
- CHN2 (chimerin 2)
- ZPBP (zona pellucida binding protein)
- ZNF79 (zinc finger protein 79)
- CUL3 (cullin 3)
- MEIS3P1 (Meis homeobox 3 pseudogene 1)
- ADRA1A (adrenoceptor alpha 1A)
- ZNHIT1 (zinc finger HIT-type containing 1)
- NR2F6 (nuclear receptor subfamily 2 group F member 6)
- BMP3 (bone morphogenetic protein 3)
- CACTIN (cactin, spliceosome C complex subunit)
- PMPCA (peptidase, mitochondrial processing subunit alpha)
- ZNRF4 (zinc and ring finger 4)
- ZNHIT2 (zinc finger HIT-type containing 2)
- CLCNKB (chloride voltage-gated channel Kb)
- IL16 (interleukin 16)
- ACTL7A (actin like 7A)
- ZNF84 (zinc finger protein 84)
- ZZEF1 (zinc finger ZZ-type and EF-hand domain containing 1)
- GBE1 (1,4-alpha-glucan branching enzyme 1)
- MAPK13 (mitogen-activated protein kinase 13)
- LINC01565 (long independently transcribed non-coding RNA 1565)
- LPGAT1 (lysophosphatidylglycerol acyltransferase 1)
- HHLA1 (HHLA1 neighbor of OC90)
- NPRL3 (NPR3 like, GATOR1 complex subunit)
- KLHL23 (kelch like family member 23)
- ZP2 (zona pellucida glycoprotein 2)
- RARB (retinoic acid receptor beta)
- ITGB3 (integrin subunit beta 3)
- BRD4 (bromodomain containing 4)
- NGRN (neugrin, neurite outgrowth associated)
- ARAP2 (ArfGAP with RhoGAP domain, ankyrin repeat and PH domain 2)
- ZNHIT3 (zinc finger HIT-type containing 3)
- IGSF3 (immunoglobulin superfamily member 3)
- ST3GAL6 (ST3 beta-galactoside alpha-2,3-sialyltransferase 6)
- ZNF787 (zinc finger protein 787)
- GRB14 (growth factor receptor bound protein 14)
- NCR3 (natural cytotoxicity triggering receptor 3)
- WASHC3 (WASH complex subunit 3)
- ALDOA (aldolase, fructose-bisphosphate A)
- ZNHIT6 (zinc finger HIT-type containing 6)
- ZSCAN18 (zinc finger and SCAN domain containing 18)
- ZSCAN2 (zinc finger and SCAN domain containing 2)
- NPR2 (natriuretic peptide receptor 2)
- ZNF783 (zinc finger protein 783)
- ABCC6 (ATP binding cassette subfamily C member 6)
- ARHGAP25 (Rho GTPase activating protein 25)
- DHRS2 (dehydrogenase/reductase 2)
- ZSCAN16 (zinc finger and SCAN domain containing 16)
- ZSCAN12 (zinc finger and SCAN domain containing 12)
- MTMR7 (myotubularin related protein 7)
- PNLIPRP2 (pancreatic lipase related protein 2 (gene/pseudogene))
- ALDH9A1 (aldehyde dehydrogenase 9 family member A1)
- NBR1 (NBR1 autophagy cargo receptor)
- POLR1HASP (POLR1H antisense, pseudogene)
- ELK4 (ETS transcription factor ELK4)
- ZRSR2 (zinc finger CCCH-type, RNA binding motif and serine/arginine rich 2)
- NOSIP (nitric oxide synthase interacting protein)
- ABCC8 (ATP binding cassette subfamily C member 8)
- DSP (desmoplakin)
- PSORS1C2 (psoriasis susceptibility 1 candidate 2)
- ZYX (zyxin)
- APPBP2 (amyloid beta precursor protein binding protein 2)
- GOLPH3 (golgi phosphoprotein 3)
- ZNF93 (zinc finger protein 93)
- DEFB1 (defensin beta 1)
- CLEC1B (C-type lectin domain family 1 member B)
- AFM (afamin)
- ZNF839 (zinc finger protein 839)
- IGHM (immunoglobulin heavy constant mu)
- EPS8 (EGFR pathway substrate 8, signaling adaptor)
- GABRR2 (gamma-aminobutyric acid type A receptor subunit rho2)
- CHL1 (cell adhesion molecule L1 like)

Set: CPC006 T3M10 6H-salermide-120.0
